Gene set: GSE158969 1 V 2 TRASTUZUMAB HUMAN
Species: Homo sapiens
Database: Enrichr library RummaGEO DrugPerturbations 2025
Study: GSE158969
Set type: genes differentially expressed after treatment with a drug or compound
Resource: https://rummageo.com/

Up-regulated or higher (1066):
CELSR1, FBXO25, DCAF8, ASAH1, SLC35F6, TMPRSS3, CDC42BPG, PPP2R3A, FUNDC2, EEIG1, MLLT6, SKIL, SPTB, ACSM1, TAF1C, DEFB132, ZNF547, CHURC1, CDNF, MAP6D1, PDZK1, RABGAP1L, ABCC5, CD177, ATP6V1B1,
DYNLRB2, DNAI1, TMEM150A, ASB8, BBIP1, PEX6, NALF1, GALNT10, BMF, FAM120C, ANXA3, TLR5, RAB18, USP20, LRRC2, RAB31, STEAP3, KLHL24, TSC1, UBE2J1, ALPP, SLC9A1, CAMK2N1, C6orf89, SYNGR1,
SNPH, MTERF2, WBP1L, KLHL35, RAB9A, GRAMD1C, ATG9A, RPS27L, ANKRD24, SLIT3, CALHM2, TOM1, COL25A1, GOLGB1, ZNF512, DQX1, RGS6, SPRYD3, SNAP23, NANOS3, ALDH1A3, RILPL2, HLA-DQB2, EDEM2, SCIN,
MTMR14, MINDY1, TCAF1, SUMF1, THSD7A, SP8, HCAR1, VSIG2, SHISA2, HLA-DRB1, SORBS2, INSR, SDC4, MEAF6, SDC2, CREG1, URI1, MRPL16, DEDD2, RIN2, VCF2, NDFIP1, TTBK1, ZBTB25, ZNF704,
FYRD1, BLNK, WNT11, DENND3, MTFR1L, ATP6V0A1, ZNF83, ZNF302, PPT1, ADHFE1, SAMD13, ZBTB16, BROX, TOM1L2, CYP4B1, TMEM132B, NXNL2, PPARGC1A, PIK3C3, FOXN1, KLK8, CEMIP, TMEM63B, HMGCS2, RAB40B,
HDAC5, SLU7, SPTLC3, PLEKHM3, RFK, IGF1R, SCNN1G, NECTIN4, SDR16C5, DEPP1, ATG13, DCX, CDK6, PSG8, RNF135, IL1RN, TACC1, KIRREL1, RPS6KA5, AKT3, LLPH, VAT1, UGCG, WASHC3, ARL15,
TCEAL6, CYP4F12, CALD1, AP2A2, MYPN, SEMA7A, ARL8B, OS9, HLF, H2BC21, SELENOP, ARL14, ZNG1B, IL17RC, UBE2B, WTIP, KIAA0319L, BAG1, EGR1, CD59, ACTRT3, CCDC28A, SLC2A1, ADAMTS13, IP6K1,
CAPRIN2, TG, MAP1LC3B, CDK19, PCED1B, CELF6, KCNJ13, CCDC90B, THSD4, KLHL21, TMEM50B, PSORS1C1, HOXB6, TRIM13, CES4A, DMGDH, OLR1, PSG5, NUDT10, SMIM14, DUSP2, STOM, ABHD3, OPTN, CD24,
SMAD9, CCNP, CDPF1, IGBP1, TTC23, ITGB5, DPP10, NEU4, AUH, ZFP36L2, CYP4F11, AASS, TSG101, VEPH1, ID1, ONECUT2, RIOK3, RAI2, CCR2, PLXNA4, DCDC2, UNC45A, PPFIBP2, EHD1, DIDO1,
REXO2, SEPSECS, KCTD21, NPY1R, TMEM86A, MMAA, AP1S3, ADI1, GFRA1, TXNIP, RIMKLB, TTC21A, LY6G6C, TWIST1, MTCL1, CCPG1, ACSM3, ATP6V1H, SAMD4A, WIPI2, GPC5, REPS1, SPECC1, FBXO33, KLK10,
SYNDIG1, MARF1, SCGN, ICA1, C1QTNF6, ANKRD13A, SEPTIN4, IRS2, KIF3C, PHACTR1, AP5Z1, CYRIA, CDIPT, PGCKA1, PRDX5, B4GALNT3, ZNF33B, KIAA1217, PRR15, LZTFL1, ADPRHL1, S100A6, ALDH1A1, TFF1, PLAAT3,
NUFIP2, CLU, PDE11A, BKGD, RECQL5, PSEN1, MAP1B, WDR81, STK38, PKD1L2, CABYR, TSPAN10, GPX2, MEGF8, SNX33, TMEM50A, SLC25A30, TGM1, JUP, OR10H1, FYN, MOSPD1, CREBL2, LRRC37A3, ABHD4,
STAT2, TRIM2, SLC39A11, NKX2-3, PTPRU, ARPC5, PLXDC2, ATP8A2, B4GALT6, PRMT2, PNRC1, KCNK5, ING4, CBY2, MUL1, ARMCX1, QSOX1, NUPR1, RNF39, EGLN2, RAB27B, IGSF22, TGFBR1, LYN, SCGB2A2,
C3orf62, LIMCH1, ABCD4, STXBP5L, FARP1, PLCL1, SEMA3E, BTG2, TM2D1, SERPINA3, ZNF552, SPSB3, S100A10, BBC3, IER3IP1, WNT4, COA5, FAM32A, PLA2G6, MLXIP, NCBP2, RHOU, REEP5, SLC25A16, NDUFA5,
LRATD1, PSG4, FSTL4, LAPTM4B, DKK1, GABARAPL2, SEMA3B, L1CAM, NUDT4, PRRT1B, KBTBD6, RPS6KA2, OTUD1, ATXN3, TRAK2, DNAJC6, PSG9, KLK12, CALB2, TNFSF10, CCDC146, CALCR, KATNAL1, MAP4, APOL2,
MYH14, CYP4F8, SLC38A7, ADPRH, CCN3, FSIP1, ID3, LASP1NB, PLIN1, PLCD3, MPHOSPH8, APBA1, PEBP1, SIDT2, PITPNC1, TMEM184B, IGFBP4, FAAH2, DYRK1B, PLPP6, EFNA1, FILIP1L, TMBIM4, IRF6, HRCT1,
ELAC1, SUPT4H1, CHMP4C, CLK4, SERINC3, FAM217B, NR1D2, NECAP2, CCDC50, ATP13A4, HIVEP3, CDON, GPR137B, HEG1, COLQ, AMACR, FUZ, NATD1, TTR, BPIFB1, ZMAT4, STK4, DNAJC15, ACSM5, ABCA3,
ERBB3, HSD17B11, CDC42EP3, CACNG4, IFT20, PDXK, JAG1, H2BC5, AMT, CTSA, YIPF3, NEBL, MTMR10, NDRG3, NRP2, FAHD1, RAB17, TGFB2, CYP4F3, PTPN14, PSMF1, NPAS2, KLK5, F3, AMIGO1,
FAT3, AMIGO2, SEMA6C, CITED2, GRN, PTPN21, ARL4A, ID2, MXD4, RSAD1, CD200, MPIG6B, STOX2, TACSTD2, RSRP1, GABRR2, CNPPD1, YPEL5, FAM110B, ACKR3, TENT5A, BCAS3, REEP1, ZBTB44, FRMD3,
GPC6, ANKRD1, TUFT1, CCDC85A, KIT, TRPA1, AMOTL1, TCTA, CAB39L, SPINT1, FMO5, SULF2, LIPH, TMEM260, RBM24, GABARAPL1, SLC25A48, CTSD, CDYL2, AFAP1L2, GBP2, SCARA3, GTF2IRD2B, SLC16A2, ISCA1,
TNFSF4, SH3BGRL, MYBPC1, MXI1, BCAS1, SLC39A10, KIF5C, CABLES1, PSG7, PHETA1, LITAF, LYRM9, MFSD1, LIMK2, DEMA1, MACROD2, FGD3, TBC1D13, ARL4D, SAR1A, CD22, FAM53B, TRIM29, DEPTOR, TUBA1A,
RBMS2, BDH2, LRP10, FXYD3, DCAF11, AKR1C3, RC3H1, FOXP2, CYP2B6, PMEPA1, BPNT1, RHBDD1, ZFYVE1, SNX8, CST4, TEX14, ANXA2, ANO2, SPSB1, FURIN, UBE2H, ESRRG, EPHA4, SLC35D2, TPT1,
OTUD5, APBB1, PISD, PER1, SLC38A1, SENP8, NCAM2, RETREG3, WWOX, CRIPT, C14orf132, ALDH3A2, ACOXL, RBM20, NECAB1, ST3GAL5, HGSNAT, RXRA, YPEL2, UBC, GLRX2, MYL12B, CBX6, SNX29, ATP6V1G1,
FBXO32, BTG1, SEC14L2, EPHA8, CBX7, DNAI4, ARSD, BFSP1, NKIRAS1, ULK1, SYTL4, SAP30L, DIO3, FYB2, IGFBP3, WDR45, OSER1, TENM2, ATP6V1D, ZNF516, ANXA6, SESN2, KRT4, CYBRD1, ATP6V0E1,
PTCH1, CUX1, WASL, SMPDL3A, IFIT2, BMP3, KIAA0513, MAPK10, GPAT4, MECOM, CFAP53, SAP18, C11orf68, AMY2A, FRA10AC1, LXN, TCN1, ATP13A2, SNIP1, ZNF266, PRICKLE2, KLHL38, APBB2, TINCR, TBPL1,
YIPF4, STC2, UBE2D4, PPP2R2B, GUSB, SCYL3, ATG14, TTC39C, DHRS12, MTHFR, KANSL3, CYB561D1, ZACN, SYNM, ARHGAP6, TMEM59, ZDHHC16, EXOC4, PCDH1, FRAT1, MDGA1, CNOT6L, ERLEC1, STMP1, BLCAP,
CCNDBP1, CTSL, AKTIP, PKIG, REPS2, PGAP3, CTIF, PIGP, PERP, SCGB1D2, DRAM1, MATN2, ACADSB, C1orf21, SRI, TMBIM1, SCNN1B, RAMAC, ENDOD1, CASTOR2, PDGFA, KCNK13, LDHD, TTL, PTPRN2,
CST2, ABTB1, ZNF652, IMMP2L, TCF7L2, SLC52A3, ACYP2, METRNL, OFD1, PM20D2, TMA16, VGLL4, FRK, PWWP3B, TRPV6, MAP9, CREBRF, PTGER3, ETFBKMT, METTL25, ARHGEF37, CD44, GNB5, TSPAN12, NUTM2D,
TMEM139, CALCOCO1, MBNL2, DSTN, IFNAR1, EZH1, TMEM178A, CCDC125, CROT, KLHDC2, GPM6B, MIGA1, HSPA1A, PRKAG2, COBL, SUSD3, LIN7A, GRB7, CSF2RB, FBXL16, A4GALT, HS1BP3, AVIL, COLEC11, ST8SIA5,
PDK2, ABCC12, CDH10, NOSTRIN, GLIS1, CYB5D2, PANK2, KLK13, SLC29A3, CFAP61, LOXL4, VAMP1, NEDD4L, NUB1, CSAD, CFAP70, BNIPL, GNPTG, BBS4, ZFAND6, STON1, H3C7, ID4, CA5B, FSIP2,
C1GALT1C1, SRP14, FBXL20, TPPP, SOX6, ABCA1, DNASE2, GPRC5A, C1QTNF3, DUSP10, BMERB1, YPEL3, ZNF233, SYT7, IRS4, SP100, LYZ, BTBD9, ALCAM, DLC1, FSTL1, H4C15, PINK1, TAOK3, IQCN,
SYTL5, EPB41L1, LZTS3, ABCC11, VIM, PNPLA2, COL28A1, SELPLG, PDCD4, PCMTD2, KLF5, DNM3, PARVA, MAN2B1, CTSF, ARMC9, C1orf116, HOPX, GAL3ST1, NRP1, PEX11A, FAM47E-STBD1, MTERF4, SUSD4, SOCS2,
SH3BGRL2, ZNF33A, DOCK5, RORC, ZNF185, OSGIN1, PRSS23, ZNF836, MKRN1, TANGO2, SLC25A25, CHST1, RMND1, ITM2B, BORCS7, SDC3, CTSO, KIFC3, KLK11, NFKBIA, PDZRN3, CLUL1, RETREG1, LGALS3, CIRSR,
MYZAP, CYP1A1, STARD5, SPOP, SIN3B, TFDP2, EPS15, RORA, CNKSR3, CD55, CCDC127, MYL12A, PRXL2A, ENPP5, EXPH5, ELP2, TBX2, IL18, DKK2, TOR1AIP2, CYP1A2, PATJ, ZNF844, ALS2CL, SLC2A12,
ASB13, RNF125, MAPRE2, DHRS2, MBOAT1, ZNF490, NAALADL2, TBC1D17, CYB5R1, TIMP3, ARMH4, PGBD5, DAB2, TYRO3, GOLPH3L, PIK3IP1, KCNC3, CRIM1, ORMDL3, RNF128, ZER1, MIMS2, KRT13, NXPH3, FCGBP,
PIEZO2, SLC13A3, TP53INP1, NMI, SLC35H1, HPS1, OLFM1, BASP1, SFTPA2, DTWD1, TIGD6, PLEKHM1, MOB3C, COQ8A, TMUB2, PNPLA4, CSPG4, CD47, FAM177A1, HCAR2, DCLK2, DIRAS2, ANKRD9, SLC8B1, MSRB3,
FOXO4, N4BP2L1, CACNA1C, SLC12A6, SH3YL1, BCL2, WBP2, ARRB1, HTATIP2, TOLLIP, GLUL, MKNK1, TMEM116, TNFSF15, PLXND1, LRRC32, IL2RB, ATOH8, AP3S2, TSC22D3, HLA-E, COL5A1, PSG3, NPC2, NAGK,
BMPER, ERP44, BTN3A3, DNAJC12, CAMK1D, TMEM117, SARAF, CLYBL, RASGRP1, RNF114, DSCAM, HECA, IRS1, LDLRAD4, CAV2, BEST1, PBXIP1, RIMS4, CAV1, DHRS3, C5AR2, LAPTM4A, RTN3, SEMA6D, NPIPA2,
MVP, ACTR10, CAPN8, MEF2D, SYF2, VTN, TCEANC, HERPUD2, PAPLN, BECN1, CLN5, RNF103-CHMP3, ANXA1, ITPKC, CYP2S1, ENTREP1, SMAD4, PDLIM1, CRYM, TSPAN5, TENT5B, GPER1, NUDCD3, GSTK1, ACRBP,
GSN, ALPL, ZFP14, PSCA, NBPF20, ENTPD1, SUMF2, MOGAT3, NEK11, INSYN1, ERCC5, SYNPO, UPF2, HERPUD1, ZBTB4, PGM5, WWTR1, NINJ1, RUSC2, MTURN, HINT3, LGALS8, RASL11A, SNED1, PLCE1,
SYNPO2L, YPEL1, ATP6V1E1, TMOD2, AMY2B, HSPB8, PAWR, MREG, NPNT, CLDN8, PCMTD1, KRT15, GLMP, KCNF1, ABCA5, UBE2D1, CRIP3, SLC4A11, SUSD2, CST1, RWDD2A, GULP1, SMAGP, GOLGA7, H2AC6,
PDE8B, EXOC1, INPP5K, TSGA10, SPTSSB, ATP8A1, SRRM4, MEGF10, LMBR1L, ARHGAP9, BET1, REG4, MYCL, RETREG2, TMEM267, OPHN1, JRK, SFXN3, SLC66A3, CROCC, IGFBP5, CACNA1D, PPP1R15A, HDAC9, PNKD,
ATP6AP2, KCNK15, DSC3, ZNF596, TPPP3, SLC24A3, PUS10, GSTA4, EAPP, SLC25A27, IGIP, HEXA, FANK1, C1QL2, PSMD1, RYR3

Down-regulated or lower (1453):
TLCD3A PRC1 MARS1 PRR14 MTCL2 WDR1 SERBP1 TGM3 NXT1 LRP2 TRIM47 CCT5 TMEM9 MYBL2 SPSB4 CCAR1 B3GALNT1 FASTKD4 CLPB PSMD11 ZNF85 ZNF275 PRPF4 ANKRD30B ELOVL6
USB1 ANO5 ZNRF3 HDHD5 TTC6 NASP SH2D2A LINGO1 CRACR2A NDOR1 TACC3 SF1 C18orf54 HDGFL3 PNN GTPBP4 ILF2 ENOSF1 SAPCD2 REPS1 HCN3 UTP4 SAP130 FKBP14 PCCA
PSAT1 SPDEF BRD9 SMIM3 RIPOR3 EMC8 DUT PPY C2CD4A LMO3 KDM6B ITM2C SOX9 IRAK1 KLHL17 DHCR24 SRMS CLCN2 HMGB3 SEH1L ODAM KCNMA1 YBX2 NAV2 SHMT1
IPO9 PBK CCT6A CREM ACAD9 ABLIM1 ANKMY2 GPC2 DEPDC1B RRM2 MDK SACK1D NAA15 MUS81 ITPR3 PRKAR2A RBM4B PLEKHG2 EIF4E RBM3 FDFT1 NUCKS1 TPI1 REEP4 KIF15
COL1A1 CTSH CAPN5 KDM1A FAAP24 GINS1 GNPNAT1 TRIM28 RAD54B HSPA9 RAD54L GAS2L2 AK8 CCNI KIF21B GRAMD2A LONRF3 ADSL B3GNT5 NCAPD2 MAP2K3 TET3 CDCA3 THOC2 SRRM1
SIGMAR1 MAPKAPK5 ZNF107 WSB2 TRIM3 RANBP1 HADH FUBP1 TOX4 INAFM2 RAP1GAP MAP4K4 PRPF3 VASH2 LRFN1 ZNF273 MRM2 RUMY4 SEMA6A DIRAS1 RMI2 PCBP4 UBE2S GRIK3 FANCA
HADHA DCPS LRRC59 PTTG1 ECM1 CENPN CDC25B ANO7 EIF4G2 ANP32E MAPK6 DCTN1 HDAC7 PPP2R2C MARK1 SDHA ZNF519 KCND2 PYCR1 CABLES2 SHANK3 JAG2 RAB38 GPRIN1 PPP1CC
SMARCA4 NEURL1B SYNGR4 CCNA2 FLOT1 DUSP12 CEACAM5 MRPS27 DTL HMGN1 ARHGAP19 OSBPL10 ZNF66 CUEDC1 SLC16A9 CDCA7L SKA3 HSPA4L ERGIC1 FAM3B ZNF518B WDR43 RBM38 PAQR4 SUV39H1
USP18 RBM28 GEMIN4 DNAJC9 PPFIA3 TENT4A SPC25 CDKN2A BUD13 BRINP2 RDX BMP7 ZNF257 PPRC1 SGO2 CNIH2 ITGAM ZNF678 FSCN1 MND1 CHEK2 CENPO POLA2 KIFC1 ARPC1A
SLCO4A1 PGAM5 TPCN2 NAA50 SP6 FUS XRCC2 KIF18B ST3GAL1 NOL4 RBM25 TPM3 ZNF697 BAIAP2L1 LMCD1 DHDDS NCAPD3 GRK6 TRIM14 FANCE PNPT1 GPD2 TUBGCP5 ENO1 TK1
PPP1R9B H2BC11 E2F8 VWA5B2 C4orf46 GPSM2 ZCCHC24 SEPTIN5 RTL8B ZRANB3 SRSF4 SLTM SPDL1 DVL3 CEP128 NLRX1 MTHFD1L CHD3 ZNF695 LDLR ATP6V0E2 AURKA RAD18 PPFIA4 QSER1
FOXM1 TRIB3 SBK1 DHRS11 PFKP TBATA KLF2 DDB2 MTA3 FOXRED2 HSPA12A FAF1 CDK1 TLNRD1 KREMEN2 NCAPG2 HUNK FOXK2 GALNT12 EIPR1 HGH1 ABCC4 SCML2 CACNB3 MAZ
PA2G4 MARK3 ARHGEF39 TNNT1 SFPQ HJURP SDK2 CENPI XRCC3 KIAA0753 VWF ENTR1 ETV5 STRN4 NEK6 SH2B3 PHF19 MISO1 EPHA6 PDHX ZNF473 TBC1D1 ARHGAP11A NME4 PHB2
EPOP TBCE C19orf47 WDR90 ZBED4 BARD1 EWSR1 ZFP69 ZNF689 TANGO6 TLE3 ENOPH1 KHSRP NNT PKP1 NR4A1 BLM PLEKHH3 MICAL2 AKAP8 CHST3 SLC16A6 SDHB EXO1 RAB28
TRA2B SLC38A3 PACC1 MAGED1 SLC25A22 TUBGCP3 CCDC150 HNRNPM GLIS2 CREB3L4 ANKRD30A SPATA24 CENPF SLC1A4 H2AX TPD52 SLCO5A1 KNTC1 PIK3R3 CDT1 CALM3 SIRPA ALDH7A1 TAF6 SMPD4
METTL22 CKMT1B ENTPD2 VDAC2 TUBB PFAS RAD51 POLR3K IDH2 HNRNPA3 AURKB ARIH2 MINDY4 ADAM19 BNIP1 ADAMTSL3 CHFR SLC25A13 SLC25A15 GDF11 IPO4 RTN4R MRPL35 SMARCD1 PSMD2
ZNF335 ASAP2 MZB1 CDKN2C NPRL3 GYS1 NOL4L EXOSC2 SLC25A10 IQGAP3 SH3BP2 ZNF100 C12orf75 GTSE1 HMGB1 RTTN ASPH FOXO6 STMN1 TM4SF1 RHBG CEP72 P3H2 CDKN3 TPX2
SHMT2 ARHGEF19 RAVER1 NCAPG NOTCH1 WDR76 MPP3 SOWAHA RNASEH2A MUSK ISOC1 METAP1D SCARB1 SIVA1 PTGFRN CPNE2 AP3D1 PTBP2 KIF18A SLC16A3 DNMT1 IKZF1 ADA SH3RF3 GOT2
ASF1B ATN1 CHAF1B GALNT18 ZYG11A SACK1A FMNL3 SYNE1 GYG2 UMODL1 CPAP PIMREG PARP2 FBRSL1 MSI1 ZNF724 TRIM6-TRIM34 NXPH4 RCOR2 RFC3 KMO HROB CENPH SUV39H2 SF3B2
HSD17B7 SKA2 GMEB2 CEACAM21 CENPW SIX1 PITX1 KNL1 KDELR3 TROAP OTUB1 ZNF346 DIAPH3 ZNF682 NHSL1 PHF12 PSMC4 PLCH1 ZNF736 PTEN ETV6 NUP205 SLC4A2 RCC1 RPS6KB2
EPDR1 PHGDH AMER1 WDR77 SRSF3 DBF4B FANCI MAT2A CPT1A CBARP ATAD2 NUP85 TIMELESS NUP210 TAF5 FADS2 TTK KIF2C MFSD2A SH2D5 TMEM138 NIBAN1 TRPV4 MAP3K12 UNG
CCNF MEST SLC25A39 KIF20B SF3B3 CRAT VARS1 KCTD1 SUGP2 DHTKD1 TOR3A RNF145 CASKIN1 SMARCB1 KIF14 HMBS NACC1 LSM14B DDIAS PVR PPP1R1A TIMM21 CCNB2 RBM14-RBM4 ZNF530
PDGFC NOP2 KIF20A AHRR PRMT5 NEK2 MAP3K6 RUMY1 PDE7A TYSND1 RCL1 RASD2 PDSS1 FANCM CCNE1 TEAD2 NSD2 SLC25A35 MDC1 OGDHL DSCC1 SQLE CPT2 GALNT15 MAMDC2
FAH CCDC134 ST3GAL4 SPMIP5 GRTP1 PRR36 XRCC6 CNOT3 LRG1 FBXL6 LHX2 IRX5 ENC1 MOCOS CDK5RAP2 GTF2IRD1 DCAF15 COCH NCS1 ALAS1 LSR MICAL3 OXCT1 TNIK CCDC14
CCT3 ARG2 PRNP BCL2L12 PALMD CENPK NUP62 NLE1 HNRNPA2B1 APBA2 LARGE2 FANCD2 TNFRSF10B TRAIP LETM1 PRMT1 NDE1 PDE3B MTA2 LYAR LRP8 CDC20 SH3KBP1 C14orf180 PPM1G
CIC RIMS2 RBM15 CCNB1 ARID1A PRIMA1 POLD1 MACROH2A2 CDC45 ADGRE5 NOM1 IMMT HPDL ATAD5 GAPDH OAT MASTL TMEM191C SRSF1 CCDC18 PTGS1 TCF19 SLC29A2 SLC50A1 ZWILCH
RRP1B SRXN1 POLR1A SEMA4A MEX3A LAD1 CHML CORO1A ARID3A XXYLT1 RFC5 GINS3 ZBTB7C GSK3A ECT2 MED12L CDCA5 RRM1 SERPINI1 RAD23B PATL1 NLGN2 CNOT9 EIF1AD PGAM4
GMPS AREG PER2 DPYSL5 GTPBP2 DHFR TOP2A SERPINH1 PFKFB4 PRDM16 USP3 E2F3 CDC25A EPB41L2 SPRED1 MTFR2 TBCD CCND3 MMD ZNF714 TTLL4 RHNO1 MFHAS1 NDUFS1 HSD17B12
MCM3 XRCC5 CEP57L1 IRX4 MAB21L4 NUP50 CLCN5 RAN SEC24D SREBF1 TMEM191B NKAIN1 SSRP1 ZNF598 MELK ABCC3 VDR POMT2 ZNF511 GPR153 HNRNPH1 RBFA ZNF496 SLC25A5 PIK3R2
PLBD1 ADORA1 TUB NRARP MCM6 PGM1 TP53BP1 GMPPB RERG CKS1B IL19 CLPTM1L GINS2 ERCC6L DLGAP5 AUNIP NDC80 GREP1 SLC39A8 RTN4RL2 ZWINT CCAR2 ASIC1 CEP78 PTP4A2
TMEM38B PRIM1 GALE CARD10 MTA1 KMT5A CEP70 GVQW3 HMCES MSH5 SFXN1 TICRR KPNA2 SHPK DMAC2 SET LHX4 TESMIN TATDN2 CSK ZNF195 GABRE PLEKHG6 FBXO5 GMNN
ODF2 CACNA2D2 BTG3 TUBG1 BLTP3A TPD52L1 LDHB RNASEH1 PDCD6 BHLHE40 DGKZ ATP2C2 TMEM63C WARS1 NRM RAP2C EPHB2 CDK18 INCENP BRCA1 ENAH PCTP MARK2 TFAP2A E2F7
PKN3 EGR3 CTDNEP1 HNRNPH3 METTL13 ITGA2B CLUH EDC4 PWP2 PLIN2 TMEM268 ZNF138 PPIH ILF3 SLC12A7 PRKX CEBPB TMPRSS4 ACTG1 NLRC5 BEND3 CKMT1A POMGNT2 FASTKD2 MELTF
SLC16A14 TGFB3 TUBA1B TRAF4 B4GALNT2 VLDLR MSH6 LARP4B NOG FHOD1 CSE1L LRR1 DRP2 FIRRM SOX2 LBR MRPL19 ARMC6 SAMHD1 ZNF232 TET1 RTKN2 PHLDA1 ALDH3B2 PLCD4
ZNF180 PROM2 NUP155 CKAP2L CTSV CX3CL1 CCNB1IP1 HES6 PNPLA3 LRPPRC PYDC1 ZNF827 EMSY PHKA2 KIF11 PKN1 DARS2 RNPS1 SMTN BUB1B-PAK6 DTD1 RNASEH2B PCCB FIBCD1 MRAS
CRISPLD2 LOC102724560 PLA2G4F RFC2 RHOH HMGB2 SENP3 MRPL39 SLX4 OSBP2 WDR91 SORD GNAZ DKC1 EVL NAV1 RABEPK PPP1R1B RCC1L EZH2 SLF1 FAIM2 MTCH2 FEN1 NABP2
LOC112694756 EME1 CENPA TRIP13 PCGF2 PFN1 ESCO2 CKLF CENPU FAM222A GPC4 DAZAP1 RAB33B GUCY1A2 DLX1 CBX5 NREP LZTS1 CIZ1 EFS KIF24 MCM10 PIP4K2A CYTH3 CERCAM
E2F2 FMO1 PIF1 CRABP2 ARHGEF2 TIMM44 BRCA2 IPO5 TOMM40 ABHD2 POLE2 PARPBP NT5DC2 CHAF1A ABCB9 SASS6 UBE2C ABCA12 QSOX2 SLC18B1 OLIG1 TTLL12 TOR2A TCERG1 BAZ1B
TJP3 RCCD1 HIVEP2 RASL10B FBLN1 SLC25A21 LARS2 RBPMS2 POLD3 LPIN1 DEK STK39 CS RUSC1 SH3PXD2A HMGA1 HSPG2 RACGAP1 DUSP7 ASXL3 XPO1 HOOK2 UBE2T DHX30 CHERP
ASPM POTEF NUP88 TMEM47 ZNF768 LARP1 TONSL SLC44A4 OLA1 C20orf96 PPIA ADGRB2 PSMC3IP HASPIN PEX26 FARSA ADSS1 TTC7B HAUS5 BRD4 IFI30 SIDT1 GATAD2A TYMS TRAP1
NEIL3 LY6D FANCG RGS3 CDCA2 EFR3B RET ZGRF1 ATP6V0A4 ESRP1 SAP30 RFC4 RUVBL1 NUDT5 NUAK2 HLA-B MYO19 ST14 RUMY2 CNTLN PCDHB11 TIMCC WDHD1 GRID2 RAPGEF5
CDK4 VRK1 THAP11 RDM1 PRSS53 DDX41 NCAPH GNA14 MKI67 CAMK2D NEXMIF TARDBP CPNE7 HAUS6 PCNA IGSF9 DNAJC22 H1-0 AGO2 PPIF KNSTRN DLAT PSRC1 CPNE1 BAZ1A
FANCC KCMF1 MEIS2 IFRD1 HMGCS1 PKM PARP1 ACOT7 LMNB1 KNOP1 MPHOSPH9 TSR1 ZNF726 SRRT GRK2 NSMF CEACAM7 PHOSPHO1 CIP2A MTARC1 H2AZ1 PLK4 AADAT PLCH2 METTL21A
WDR62 SLC35E4 DNAJB5 INPP5E SLC16A1 WSCD1 RAVER2 SFXN5 MAP4K2 GMDS PRKD2 YWHAE FBXL7 MEMO1 CACHD1 NPHP4 NCOA6 DTX4 CBX2 ABCB8 TUBA1C PRXL2B PMM2 PCLAF KIF26A
HCFC1 STARD4 SPAG5 CLSPN GOLIM4 POGLUT3 EIF5AL1 ANP32A TOE1 HMMR POC1A HEY2 SNRPB C8orf34 UHRF1 CCNE2 ERCC8 KBTBD11 RIBC2 LONP1 MPP2 UQCRC2 OIP5 USP5 GPC3
MESD FOXRED1 RASGRF1 COPS3 TRIL ANKRD52 OXA1L XPO6 FAM114A1 GDAP1 HSPD1 PRICKLE3 CASKIN2 SLC2A4RG CDCA7 YRDC SLC4A10 SLC39A7 GK5 LAMA5 CLSTN3 SELENON E2F1 THOP1 TRMT6
NIPSNAP1 NADK2 PROB1 SEC14L3 ARFIP2 PADI2 ZNF93 CMIP FPGS PTCD3 CNTNAP2 MAP3K20 NRDC PRPS2 PRR11 ATP5F1B SLC1A5 MZT1 CPSF7 CDC6 PHLPP1 CDC25C TCF7L1 ASS1 GSE1
KIF2A POLE TAC4 DENND4B SMARCD2 TTYH3 UBA2 SKA1 ESPL1 VPS72 POLK ROBO1 DNAJC2 B3GAT1 MCM5 HSPA8 DUSP4 KLHL5 TOX3 CRTC3 DPAGT1 AKNA GAS2L3 RHOF CTPS1
LRRC20 CENPL KDELR1 ATP5MC3 CHEK1 TDG SMC4 ICOSLG PCDHB16 AGPAT5 SEPTIN9 BTBD2 STIL RASSF3 TMPO CPNE4 CDCA8 GHR TSEN34 C1QBP KIF4A PKMYT1 PSME4 GGH CMBL
GNB1 TUBB3 DOT1L DDX39A STK35 ECH1 GALNT6 DDX23 MCM7 FARSB LRIG1 CYB5B NETO2 SMC1A ZNF618 BUB1B CENPE AIFM1 POLE3 KCNS3 GNPDA1 CMSS1 MTHFD1 DEPDC1 NAGA
NABP1 SRCIN1 KPNB1 SLC25A19 INSIG1 PLCG1 NOC3L MARCKS MCM4 IMPA2 VOPP1 ADGRG1 TC2N MRPS18B RNF26 CCT7 CDCA4 SCMH1 NUF2 EGLN3 SEPTIN3 SLC2A6 TEX19 ACOX3 PDPK1
PPARGC1B WNK2 SCO1 LRIG3 ANLN CEP55 UNC5A CLCA2 MIDN FANCB PROSER1 SPTBN2 CHRNA5 MNX1 GRK3 MSANTD3 MYO1E FGD1 GTPBP3 DONSON TBC1D31 MYO18A DBF4 HNRNPAB SLC29A4
P4HA1 PTH2R DELE1 SRGAP2C SH3BP1 ZNF738 UBE2D2 STK24 CCNK EMD PLK1 ZNF90 AACS DBN1 SLC6A8 CHD4 ASB9 ETV4 NUP188 ZDHHC18 PDLIM7 GSR HNRNPD PITPNM3 MCM8
SGO1 COMT MAD2L1 FASN PRR15L RAD51AP1 APOBEC3B BOLA3 FIGNL1 DUSP6 TTC13 KIF23 NCOR2 GGCT SCD MSH2 ALYREF LIMK1 TMEM97 ZNF43 ZNF467 ADCY8 RBMX PLCB2 DPF1
BIRC5 SNRPA1 PKP4 ECHDC3 SSX2IP LMNB2 ZNF274 SHCBP1 FOLH1 ZNF114 ZNF503 GEN1 ARHGAP44 CDC7 FMOD PXDN FCHSD2 ALDH3B1 BUB1 CDK16 GLYATL1 AEN ANKS6 GPCPD1 NHSL2
ELAC2 TNFRSF11A TNPO2 NDUFAF6 NDUFAF3 YWHAZ PTBP1 BDH1 CTNNAL1 PUM3 APLP1 SOAT2 TTF2 FBLIM1 RAD51D BRINP3 MTHFD2 PRELID3A NOLC1 DNMT3B LDHA BRI3BP TEDC2 RBM26 FAM178B
APOO SEPTIN8 AKT1 ATXN2L UBE2I NEURL1 ALG8 LRWD1 DYNLL1 TP63 MUC5B TAGLN2 NUSAP1 ZC3H18 C9orf40 TNS2 TKT DDX39B CCDC51 NUP93 SEPHS1 ACLY UBE2E3 MRPL18 OAS3
PAGR1 MCOLN3 GANC HDGF NKD1 SLBP CPVL GEMIN2 HAUS8 PCK2 HELLS C5orf34 PLIN3 NDRG2 SUMO2 COL4A2 EXOSC9 ZNF732 COLGALT1 SNRNP40 TOP3A CBX1 CEP152 RELT R3HDM1
ARHGEF16 ACTL8 POC1B
